# BRD-A75817871_blebbistatin_HA1E_24.0_h_40.0_um

Organism: Homo sapiens
Source: Harmonizome dataset LINCS L1000 CMAP Signatures of Differentially Expressed Genes for Small Molecules
Set type: small molecule perturbation
Association: gene-small molecule associations by differential expression of gene following small molecule perturbation
Measurement: gene expression by L1000 assay

Increased expression (47):
- 1060P11.3
- ABCC3 (ATP binding cassette subfamily C member 3)
- ADGRE5 (adhesion G protein-coupled receptor E5)
- ALOX5AP (arachidonate 5-lipoxygenase activating protein)
- ANXA4 (annexin A4)
- BST2 (bone marrow stromal cell antigen 2)
- CITED2 (Cbp/p300 interacting transactivator with ED-rich tail 2)
- CXCL10 (C-X-C motif chemokine ligand 10)
- DDX60 (DExD/H-box helicase 60)
- EIF2AK2 (eukaryotic translation initiation factor 2 alpha kinase 2)
- HERC5 (HECT and RLD domain containing E3 ubiquitin protein ligase 5)
- HERC6 (HECT and RLD domain containing E3 ubiquitin protein ligase family member 6)
- ID2 (inhibitor of DNA binding 2)
- IFI35 (interferon induced protein 35)
- IFI44 (interferon induced protein 44)
- IFI44L (interferon induced protein 44 like)
- IFI6 (interferon alpha inducible protein 6)
- IFIT1 (interferon induced protein with tetratricopeptide repeats 1)
- IFIT3 (interferon induced protein with tetratricopeptide repeats 3)
- IRF7 (interferon regulatory factor 7)
- ISG15 (ISG15 ubiquitin like modifier)
- LGALS3BP (galectin 3 binding protein)
- LY6E (lymphocyte antigen 6 family member E)
- MX1 (MX dynamin like GTPase 1)
- MX2 (MX dynamin like GTPase 2)
- OAS1 (2'-5'-oligoadenylate synthetase 1)
- OAS2 (2'-5'-oligoadenylate synthetase 2)
- OAS3 (2'-5'-oligoadenylate synthetase 3)
- OASL (2'-5'-oligoadenylate synthetase like)
- OLFM1 (olfactomedin 1)
- ORC1 (origin recognition complex subunit 1)
- PLSCR1 (phospholipid scramblase 1)
- PSD3 (pleckstrin and Sec7 domain containing 3)
- RIGI (RNA sensor RIG-I)
- RSAD2 (radical S-adenosyl methionine domain containing 2)
- S100P (S100 calcium binding protein P)
- SERPINA1 (serpin family A member 1)
- SERPING1 (serpin family G member 1)
- SHB (SH2 domain containing adaptor protein B)
- SOD2 (superoxide dismutase 2)
- SP110 (SP110 nuclear body protein)
- STAT1 (signal transducer and activator of transcription 1)
- TNFSF10 (TNF superfamily member 10)
- UBE2L6 (ubiquitin conjugating enzyme E2 L6)
- VCAM1 (vascular cell adhesion molecule 1)
- VEGFA (vascular endothelial growth factor A)
- XAF1 (XIAP associated factor 1)

Decreased expression (36):
HSPA2, GADD45B, MFAP5, CD36, TSC22D2, SOX17, EDN1, SPON1, EGF, NEDD9, HOMER2, SLC26A2, SYBU, IGF1, CXCL12, OXTR, CYP51A1, TAC1, TNPO1, FKBP14, CDH2, MAP1B, MSMO1, SRPX, IDI1,
RSU1, TUBB2A, MLLT11, IER3, PDCD4, CYP1B1, INSIG1, SERPINE1, PTCH1, AZGP1, RCAN1
